Genes Down-Regulated In HD Grade 2 Markers In Human Caudate Nucleus (HG-U133A) GSE3790
Mus musculus, Enrichr library HDSigDB Mouse 2021

Study: GSE3790
Set type: gene signatures collected for Huntington's disease research
Resource: https://www.hdinhd.org/

Genes (767):
Cdk5 Focad Kalrn Kifap3 Nap1l3 Jpt1 Tmod1 Ankmy2 Wif1 Cct2 Pi4ka Rab3a Plppr1 Brsk2 Drd1 Eef1a2 Cabp1 Efnb3 Calm2 Pde1b Cx3cl1 Uchl3 Tmem45a Rtn2 Rab2a
Lzts1 Dnm3 Rcan2 Srd5a1 Atp6v1g2 Rock2 Olfm1 Diras2 Ldoc1 Tmeff1 Pdp1 Rbp4 Chmp3 Meis2 Cort Camta1 Ccdc85b Slc24a3 Eid1 Lpcat4 Sorcs3 Rph3a Pcp4 Gria1 Camta2
Snx10 Snapc5 Atp8a2 Slc8a2 Plppr4 Mbnl2 Ano3 Clptm1 Ssx2ip Chn1 Nefl Celf3 Rasgrp1 Ap3b2 Gap43 Slc25a32 Scamp1 Uqcrh Smpd3 Eya1 Syt5 Lrrc8b Pde10a Peg3 Ipcef1
Arf3 Sptbn2 Fkbp1a Atp6v1h Pld3 Ppp3cb Pnma2 Mmd Stmn2 Gulp1 Baiap2 Pcsk2 Pcmt1 Kcnip1 Tmem59l Prkcb Rasgrp2 Ryr3 Glrb Tspyl2 Wdr47 Chl1 Slc25a12 Nrip3 Hrh3
Sv2c Zc3h15 Mpped2 Cdk5r2 Mthfd1 Grin1 Dynlt3 Pgk1 Ldha Cbx6 Hey1 Sumo3 Mark4 Dhrs11 Evl Scn2b Egr1 Jph3 Scg5 Blcap B3gnt2 Pak5 Bcl11b Arpp21 Mllt11
Ghitm Phyhip Map2k1 Kcnd3 P2rx5 Clasp2 Dgkb Snap25 Tbc1d9 Ndfip1 L1cam Tubb2b Lzts3 Klhl2 Oxct1 Mdh1 Camkk2 Six3 Fbxo41 Psd3 Bcr Ppfia4 Dlg2 Actb Arhgap44
Ogdh Nit2 Thy1 Hopx Slitrk3 Dusp8 Clcn4 Cacna2d3 Vamp2 Cacna1i Tspyl5 Rufy3 Camsap1 Epcam Atp2b3 R3hdm1 Gabra5 Dock3 Entpd3 Rims2 Paip1 Rapgefl1 Ugp2 Fam3c Pam
Snurf Atp6v1e1 Klhdc3 Ppp2r1a Acot7 Slc25a4 Rbfox1 Ccdc88c Map2k4 Cnnm1 Syt2 Gnao1 Syn2 Cdc42 Ndrg4 Septin11 Atp1a1 Lmo3 Ube2m Gp1bb Fbxl15 Cdh12 Guca1a Fam216a Pgrmc1
Prkcd Pgbd5 Me3 Ndufb2 Akap12 Agap2 Cdh6 Scn3b Mia3 Sptb Tmem158 Ncan Jcad Opa1 Dctn3 Lrpap1 Kif3c Ulk1 Etv1 Cdr1 Inpp5a Gls Nap1l2 Dnaja2 Elovl4
Ldb2 Sncb Coch Ina Pask Lrrn3 Cep170b Slc1a1 Fgf14 Adgrb3 Phlda1 Ndel1 Rab40b Ak6 Neto2 Ube2n Ephb6 Dgki Ogdhl Snrpn Gnal Slk Ryr2 Ptk2b Sucla2
Wasf1 Dbp Rap1gap2 Ampd2 Kcnd2 Ptdss1 Adora2a Nomo1 Plekhb2 Ppp3ca Bzw2 Nme1 Pcsk1 Dmtn Dpp6 Cyld Fbxo34 Slirp Psd Iqsec1 Ppp1r1a Penk Camk2a Atrnl1 Plcl2
Mdh2 Myl6b Sez6l2 Dpysl4 Uqcrfs1 Homer1 Pak3 Nagpa Deaf1 Fry Necab2 Sh3gl2 Diaph2 Tspyl4 Xk Akap11 Trank1 Got1 Zmat4 Pclo Nsf Adcy1 Cd200 Bscl2 Atp1a3
Shc3 Ppp1r16b Uchl1 Tbc1d30 Kcnj4 Cdhr1 Serpini1 Prkcg Calm1 Ola1 Cyp46a1 Ndufs3 Sub1 Nlgn1 Atp6v0c Snca Ppp3r1 Oprk1 Sult4a1 Fbxl18 Tubb4a Fam149a Tcaf1 Ddn Mrtfb
Itfg1 Pafah1b1 Camkv Pbx3 Gria3 Ypel1 Rab26 Nsg1 Faim2 Rgs2 Syngr3 Tubb4b Cdk14 Trim37 Grm5 Ndrg3 Rit2 Atp8a1 Hlf Taf9 Add2 Bex1 Lmo7 Spock3 Scn8a
Ntrk3 Kcnf1 Dlgap2 Dnajc12 Ube2b Tac1 Kcnab2 Meg3 Phactr1 Nmnat2 Camk2b Lrp3 Pin1rt1 Smyd3 Vldlr Sacs Sipa1l1 Rims3 Gpr6 C2cd2l Arpp19 Gde1 Sntg1 Ecpas Cltb
Magel2 Anxa6 Gabrg2 Npy1r H2az1 Btbd8 Nrgn Gabrb3 Smim10l1 Ndufs8 Rhobtb2 Gpc5 Adam23 Mxra7 Tomm34 Katnb1 Lamp5 Gabarapl1 Fnbp1l Plk2 Prkch Pdlim7 Apoc1 Rab6a Actr3b
Specc1l Srm Hras Camk1 Csrnp3 Fxyd7 Gls2 Smarcd3 Arhgap32 Scn1a Ndufa8 Phf24 Prkar1b Fkbp11 Cspg5 Cisd1 Gas7 Tpd52 Ddo Snap91 Dkk3 Reep1 Mapre3 Cacng3 Coxfa4
Syn1 Tubb2a Itpr1 Mrpl15 Cacnb3 Hspa12a Bex6 Gprasp1 Cdh18 Ptprr Nptn Cdc40 Acly Nsg2 Gnb1 B4galt6 Tmem268 Gpr88 Gabbr2 Egr4 Dock4 Idh3g Rpf1 Pdyn Crym
Adgrl1 Pgap4 Ncdn Cyfip2 Uros Mme Kcnab1 Ldlrad4 Ncs1 Nell2 Mfsd2b Enc1 Mast3 Tspan7 Inpp4a Foxp1 Extl2 Atp2b2 Mif Mn1 Arf4 Rimbp2 Nptx1 Ywhah Hmox2
Adamts3 Adgrb2 Rnft2 Hsph1 Nrxn1 Pkp4 Cacnb4 Klc1 Actn2 Ppp2r2b Cacna1a Vrk1 Cap2 Tomm20 Pcdh11x Chst15 Prkar2b Cdr2 Nrxn3 Adarb1 Rtn1 Tspan13 Lgals8 Lpl Pdzd2
Golga2 Kcnk1 Camk1g Rgs14 Hcn2 Actr2 Hint1 Sv2b Hpcal4 Dach1 Dlg4 Npas2 Cit Amph Pde2a Nudt10 Fam234b Arpc2 Reep5 Hpca Cacng4 Icam5 Dnm1l Fgf12 Slc9a7
Map1a Prmt8 Rsrp1 Fkbp1b Dnm1 Seh1l Mppe1 F12 Nbea Ptprt Tspyl1 Dcph1 Lrrc49 Ywhae Gabbr1 Dlgap4 Camk1d Egr3 Kcnh2 Map2 Ptpro Epb41l1 Hmces Calm3 Lrrtm2
Peg10 Htr4 Atp6v1b2 Tmem14a Dync1i1 Rgs9 Ywhaz Prkcz Fgf13 Insm1 Znhit3 Slitrk5 Pja1 Adcy9 Ap1g2 Mapk8ip2 Sv2a Aak1 Ric8b Dguok Bcl11a Itgb1bp1 Slc4a3 Camk2n1 Mapk1
Vdac1 B3galnt1 Aasdhppt Rgs20 Map1s Mctp1 Rarb Dda1 Arhgef9 Ptprn Gucy1b1 Slc12a5 Rgs4 Kl Tesc Large1 Usp25 Basp1 Tmem70 Psmc3 Dcx Ap1s1 Kcnq2 Synj1 Cox7a2l
Far2 Atp6ap2 Fig4 Moap1 Ywhab Cyria Slc1a6 Htr2c Atp2a2 Arhgdia Cgref1 Atp6v1d Thoc7 Nedd4l Dapk1 St8sia3 Nefh Ensa Pcsk1n Elapor1 Mkrn1 Drd2 Rapgef4 Gng3 Stk26
Rbfox2 Syt1 Gabrd Prkacb Rundc3b Tmem35a Eml1 Gabra1 Gphn Rundc3a Cdo1 Inpp5f Ids Scn3a Cnr1 Atp6v1a Itpka Chgb Gad1 Armcx2 Tubgcp4 Scg3 Ube2k Myt1l Ptprn2
G3bp2 Bsn Osbpl8 Rnf6 Kcnv1 Prkag2 Mapk9 Kcnip2 St6galnac5 Ddhd2 Pdpk1 Tmem120b Ndst3 Rabgap1l Tpbg Grb10 Scamp5 Tagln3 Ppp1r7 Cycs Cdh7 Ndufv2 Mical2 Syp Adcy3
Dlc1 Ak5 Gucy1a1 Brinp1 Necap1 Rab6b Calb1 Arpc5l Caly Grm3 Fgf9 Uqcrc2 Cnksr2 Pcdh8 Septin5 Arg2 Gad2 Entpd6 Tpd52l1 Sh3bp5 Scn2a Mad1l1 Rgs17 Kcnb1 Hspa13
Rnf128 Dmxl2 Ly6e Prepl Bspry Pik3cb Rnf41 Dgkz Rfk Ly6h Dcaf6 Cdc50a Susd4 Cacnb2 Polr2k Eno2 Dclk1 Shank2 Rap1gap Rnf208 Slit2 Grm1 Pak6 Tspoap1 Myh10
Pcnt Plcb1 Opcml Rab15 Chrm3 Sec23a Gria2 Sorbs2 Actl6b Slc25a22 Sst Gng7 Cdk5r1 Dennd1b Lyrm9 Gabra4 Actn1 Stxbp1 Ndufab1 Hivep2 Gnb5 Fbxo3 Prr7 Tusc3 Ache
Kif5a Chd3 Rgs7 Npy Ralyl Actr10 Msh2 Slc9a6 Hmgcr Atp2b1 Snn Ndufa5 Cdkn2d Vsnl1 Gnptab Nefm Scg2
